Organism: Homo sapiens
Source: Enrichr library LINCS L1000 Chem Pert Consensus Sigs
Set type: genes differentially expressed after treatment with a drug or compound
Resource: https://maayanlab.cloud/sigcom-lincs/#/Download

Up-regulated or higher (242):
BCAR3, STXBP1, IFRD2, CAMK2N1, BAD, FZD5, PSMB10, SPATS2L, SNRNP25, DACH1, NR2F6, SKP1, PRDX2, TLK2, IL17RC, SPOCK1, TSEN2, CUX2, PON2, TSPAN1, GRB2, ARPP19, OLFM1, MME, C5,
AUTS2, RNF167, PPP2R5E, RPL10, DCAF10, TUBB3, PRKACB, ALDH1A3, PBX3, COL4A5, EFNB3, PLA2G2A, FGF2, SERPINF1, BPIFA1, ATP2C2, HAUS4, SERPINA3, ZNF652, SCG5, COG7, CENPX, PCLAF, GPM6A, MUC2,
EIF1AX, BST2, FEZ1, ITGB3BP, DZIP1, VAPB, MNAT1, BASP1, COL9A2, NFATC3, FAIM2, TMEM14A, SPINK4, CDK14, TUBB4B, ADORA2B, FERMT1, HLA-DQA1, GFAP, TRMT5, MSMB, CSE1L, BTG2, MRTO4, RARRES2,
SLITRK5, AP1S2, RAP2A, DKK3, EPB41L4B, AK1, TPM2, ISG15, EIF4E, PRR15L, APOD, CNN2, CAMK1, APOBEC3G, CTSS, AP2B1, ELL2, GOT2, WLS, CLCA1, TPD52, PLP1, PRKCA, CWH43, MOXD1,
NREP, MATN2, RAB14, RHOC, NUP85, NIP7, PDE4B, FCGBP, TOX3, MFAP2, CAP2, YME1L1, RBP1, DDX60, DPM2, SRR, SUCLG2, CSRP2, LGALS1, SPRY2, BRD3OS, DCAF16, ZNF91, PTHLH, CDC42,
TMBIM4, TGFBI, SH3BGRL, GADD45B, AGPAT5, SLC44A4, PARM1, TMT1A, AZGP1, PCSK1, PTPRN2, EPHB2, WWTR1, TMEM176B, TWIST1, CDS1, CDK6, FHOD3, TNNT1, ISOC1, MAPK10, STAC, DMD, ID3, PPP3CA,
NAT1, IFIT1, PPT1, PNMA2, XPO7, TUBB2A, ASTN2, NME4, AXL, ROBO1, GHR, ANOS1, CD1E, ENOPH1, PITPNC1, MMP1, LITAF, IFITM3, PRPS2, EPHX2, SLC35D1, TFF3, UFC1, PMP2, AKR7A2,
IL1B, GLT8D2, HACD3, NR2F1, AP1S1, IFI44L, COLEC12, MEIS2, GLIPR1, LMO3, CA2, B9D1, GDI2, HMG20B, TUSC3, NEBL, COL4A6, PPP3CB, PSMC3IP, NBL1, CHL1, CA9, SLC39A8, HSPA4L, ALDH1A2,
SATB2, CXCL14, FOXF1, NUDT4, PAGE4, CAPZB, AKR7A3, DIXDC1, LYZ, CETN2, GAMT, MB, EDF1, CGA, KCNMA1, RPS6KA1, TAGLN2, TREM2, SCRN1, HMGCS2, FBN2, PUDP, TNFRSF21, SH3BGR, F3,
HSDL2, POPDC3, PIP, BSG, THBS1, HNMT, MRPS7, ABHD2, CROT, NUCKS1, ACOX2, PYCARD, PHLDA1, TMEM158, ATP1A2, SOX9, ANG

Down-regulated or lower (247):
ABLIM1, ACBD3, ACKR1, ADD3, ADGRF5, ADGRL4, ADIRF, AGR2, AKR1C3, ALDH1A1, ALDOA, AREG, ARHGEF7, ASNS, ASPH, ASPN, ASS1, ATF3, ATP13A3, ATP1B3, BAG3, BEX4, BGN, BHLHE41, BID,
BIRC3, C2CD2L, CALB1, CCL18, CD200, CD34, CD9, CDH5, CEBPA, CEBPB, CENPC, CHAC1, CHI3L1, CLC, CLDN1, CLDN10, CLEC3B, CLIC3, CLIC5, COL14A1, COMP, COQ8A, COX7A1, COXFA4, CP,
CPT1A, CRIP1, CRIP2, CRISP3, CRYAB, CST6, CSTB, CXCL8, CYFIP2, DDIT3, DDIT4, DDX10, DEFB1, DEPTOR, DFFB, DHCR24, DHCR7, DSG3, DSP, DTX4, E2F3, EDRF1, EGFL6, EIF1AY, EIF4A2,
ELF1, ELMO1, EML3, EPB41L1, EPHX1, ERG, ETS2, EXOC1, EYA2, FASTKD5, FGF9, FGFR2, FOSB, FOXO4, FZD6, G6PD, GAB2, GABARAPL1, GABRE, GALNT14, GALNT3, GDF15, GNAS, GPX3, GPX7,
HGF, HLX, HMOX1, HSPA12A, HSPB7, HSPB8, HSPG2, ICAM1, IFNGR1, IL6R, ITM2A, JAG1, JUP, KAZN, KDM5D, KDM7A, KLC1, KLHL24, KLK10, KRT16, LACTB2, LAMA5, LBH, LGMN, LGR5,
LMCD1, LMO2, LRP8, LRRC8B, LRRFIP1, LTBP3, LY75, MAGEA3, MAGEA6, MAGED1, MALL, MCAM, MERTK, MFAP5, MFGE8, MGP, MMP7, MN1, MPO, MRPS30, MSX1, NAB1, NCK1, NDUFV1, NFATC1,
NID2, NINJ2, NMU, NNMT, NOS3, NOTCH3, NPEPL1, NPTX2, NPY1R, NPY5R, NTRK2, NTS, OBSL1, OGDHL, OLFML2A, PDE4DIP, PDZK1IP1, PELO, PEPD, PHF20L1, PI3, PLA1A, PLAAT3, PLEKHM1, PLXND1,
PODXL, POLG2, POU2AF1, PPL, PPP1R16B, PRAME, PROM1, PSAT1, PTP4A3, PTPN1, PXDN, QPCT, RAD9A, RAPGEF5, RASA4, RBKS, RCOR1, RHCG, RPS4Y1, RRAGC, RRAGD, RRP8, S100A12, S100A7, S100A8,
S100A9, SEC14L1, SERPINB1, SERPINB4, SLC9A6, SLPI, SPINK2, SPRR1B, SPRR3, SPTBN1, SQLE, SQSTM1, ST18, STC2, STK38L, TACSTD2, THBD, TIE1, TIMP2, TM4SF1, TMEM243, TMPRSS11E, TNFAIP1, TNFAIP2, TNS1,
TNS3, TOPBP1, TP53BP2, TPD52L1, TRAPPC6A, TSC22D3, TSKU, TSPAN13, TSPAN7, TSPYL5, TST, TUT4, TXNRD1, UCHL1, UGT2B28, UTP3, VDR, VTCN1, XBP1, ZDHHC11, ZMYM2, ZNF165

Set: Esatenolol
